CPC011 HT29 6H-geldanamycin-10.0
Homo sapiens, Enrichr library LINCS L1000 Chem Pert

Set type: genes differentially expressed after treatment with a drug or compound
Resource: https://clue.io/

Up-regulated or higher (83):
HSPH1, MCOLN1, CHST5, EPAS1, ASF1A, PHGDH, IDH2, NPM1, PLS1, CNTN1, FRS3, GADD45A, GRM4, MAPKAPK5-AS1, APOE, GID8, MIA2, RNF34, APOOL, COCH, EZH1, NUDT2, PKP3, PRKAG2, CRISP1,
RETSAT, VEGFA, IGHM, RITA1, C5, ADH5, C1orf56, CCKAR, RPA2, CASP10, FSCN1, IL22RA1, ACOX1, TPM1, ABCC2, DICER1, CCDC144A, ZNF132, P2RY13, ITSN2, ITGA2, JUN, ATP11B, ABCC6, GYG1,
ZNF586, NREP, SLC30A10, HSP90B1, OSER1, RFX1, NCKAP1, INHBE, CD40, POLG2, EPN2, KRT31, PTMA, ASCC1, LMF2, RADX, CD84, ABCB6, CALCRL, CDH6, TMEM39B, RTN3, ENSA, DECR2, AKAP8L,
KCND3, TG, MELK, ACP1, COQ8A, CLU, CCL25, NRP1

Down-regulated or lower (27):
ACOX3, AMDHD2, AP3S2, ATP2B1, ATP2B2, ATP6V1D, BCKDHB, BCLAF1, BNC2, BZW1, C10orf95, C2orf68, CARMIL1, CD47, DAG1, DDIT4, DICER1, DYRK1A, EPS8, GBE1, HDAC6, KANSL1L, MISP, OR2W1, RARB,
SMNDC1, TRIB1
